Organism: Homo sapiens
Source: Harmonizome dataset NIBR DRUG-seq U2OS MoA Box Gene Expression Profiles
Set type: drug perturbation
Association: gene-drug perturbation associations by differential expression of gene following drug perturbation
Measurement: gene expression by RNA-seq

Increased expression (29):
RPS5 FBXW5 UBC RPL38 RPL37A ROMO1 FAU RPS27 RPLP2 RPL35A RPS15 RPS29 NDUFB10 PSMC3 MYL2 PSMB3 MFGE8 MLF2 RPL31 CAMK1G NDUFA3 LSM7 GAPDH SSNA1 VPS28
PSMB6 SLC25A6 SEC61A1 BLVRB

Decreased expression (16):
ATP6V0C, ATP6V1G1, CMTM3, RFTN1, ANXA5, SENP1, CKS2, NONO, PPM1G, RTL8C, POTEF, ZNF740, UBAP2, DNAJC11, RPS4X, PUM1

Set: AA-98-MW52_10uM
Dose=10uM, Ibuprofen, Non-Steroidal Antiinflammatory Drugs;Cyclooxygenase-1 Inhibitors;Cyclooxygenase-3 Inhibitors;Cyclooxygenase-2 Inhibitors;NF-kappaB (NFKB) Activation Inhibitors targeting PTGS1, PTGS2 (Novartis, 3672)
Link: https://pubchem.ncbi.nlm.nih.gov/compound/3672
